# PRKAG3_KO_GDS1398_703_mouse_gastrocnemicus muscle

Organism: Mus musculus (genes given as human orthologs)
Source: Harmonizome dataset GEO Signatures of Differentially Expressed Genes for Gene Perturbations
Set type: gene perturbation
Association: gene-gene associations by differential expression of gene A following perturbation of gene B
Measurement: gene expression by microarray

Increased expression (234):
HSPB3, POU6F1, DUSP14, PPP1R1A, DDIT4, NICN1, MYO5B, HP, SREBF1, LSP1, GGH, GDAP1, RPS12, NCKAP1, NIPAL2, TBX18, DPYSL4, EIF3G, AGTPBP1, DENND10, FUT4, HSPA1L, PBXIP1, BNIP2, SSBP2,
MRPL16, DYRK3, ERI2, C3, DHDDS, SPSB4, ANAPC1, ZBTB7C, RASSF2, HEYL, PIP, MTA1, RCC2, ZNF423, FAM13B, MAPKAP1, CHD8, SYPL2, CCDC59, CLCN2, PLRG1, LGMN, AUH, ALDH4A1, POPDC1,
USP11, EVI2A, SCD, C1S, MR1, RASL11B, RPL22, PJA2, NEUROD4, MLEC, TIMM8B, IVNS1ABP, CPEB2, USP21, CYP27A1, SCARA3, RPL4, NAP1L1, CD8A, RAB6B, EPYC, COMMD3-BMI1, RPS6KA2, APOE, NUP88,
PACS2, DNMT3L, DNPH1, EPHA6, SRF, AMY2A, PPIC, SMTNL1, NPR3, ZC3H18, COMMD7, ZNHIT3, PRKCH, CYP2F1, PLA2G12A, SALL3, MRPL13, NFIC, RAB11FIP5, RASAL3, HNRNPD, ADHFE1, WNT4, IL5RA, CYB5R1,
WNT1, P2RY6, BTG2, UBE2E1, GAMT, IFRD1, CGNL1, HOXD1, ST7, SLC5A6, NQO2, HLA-DQA1, GSTM1, CYP3A7, HLA-DRB5, MARCHF5, TLL1, UCHL1, SNX1, ABRACL, AFF1, IGFBP5, SLC4A3, NPVF, PTOV1,
NXT1, ITGB3, RPLP2, SIX2, GADD45G, CCDC6, RPL14, FOXJ2, NTRK3, WDR45, TGFBI, F7, SMOC2, GPC1, SLC15A4, PCBP2, CELSR1, FASN, ASB17, NAPG, MID1IP1, BRD7, FOS, YWHAG, CSNK1G2,
FARP1, KLC2, SNRK, PAM, STX4, VRK2, RBM3, NEK4, PINK1, HAP1, AGR3, DYNLL2, RASIP1, PPRC1, GMEB1, MPL, GPR155, LMOD1, GLMN, TNNC2, SLC23A3, PMP22, BCL2, DBT, SELENOS,
DAPK2, TARS2, RASSF7, MANBA, ADCY4, CAMK2A, TMCC2, ADRB2, CCDC7, ADIPOQ, NMI, CACNG7, DDRGK1, PLAGL2, GCDH, UBXN8, MAX, ZNF112, FCHO1, KIF13A, KDM2B, CRIP3, CDH3, ZNF41, ENOX2,
VAPB, RNF185, CETN3, DUSP1, H3C8, ZNF7, DDIT4L, ZBTB17, GOLM1, CAPRIN1, GLRX2, METTL25B, PLCB1, FBXO42, CANX, FGFR1, PDGFRB, MAVS, MEF2A, C1QTNF4, MVP, SGCG, ME2, STK11, NOP58,
HLA-DQB1, XYLT2, RGS2, PRKAG2, PGLS, KCTD17, CD74, RAB3A, CPNE2

Decreased expression (231):
ABCC9, ABHD2, ACADVL, ACOX3, ACRBP, ADAMTS4, ADH1C, ADSS1, AGBL3, ALAS2, ALDH3A2, AMPD3, ANGPTL6, ANKRD2, APBB3, APOC4, APOOL, ARRDC4, ASB11, ASB12, ASCL2, ATP1B1, BCL2L15, BDH1, BMP6,
BRCA2, C5AR1, CA2, CAB39, CADM3, CBX5, CCDC102A, CCNB2, CCT8, CD2BP2, CD36, CD8B, CDC6, CDK5RAP1, CDKAL1, CHMP4C, CIBAR1, CLDN7, CLGN, CLP1, CNN1, CNTNAP4, COQ8A, CUBN, CYP17A1,
CYP1A2, DCAF12, DDX10, DEDD, DFFB, DHFR, DKK3, DLD, DMKN, DNAJC27, DRG1, DSC2, EGFL7, EIF4E, ELOVL3, ENKD1, ENPP3, EPB41L2, EPHX2, EPM2AIP1, ERCC6L2, ESPN, EXTL2, FADS2, FAM117A,
FBN2, FBP2, FBXO32, FDX1, FEM1A, FEZ1, FHL1, FHOD3, GADD45A, GBE1, GBP3, GCC1, GLRX, GMFG, GOT1, GPX3, GUCY2C, HACL1, HSD17B1, IBSP, IFI44L, IGHMBP2, INCA1, ING1, INTS12,
IRX6, KCNE4, KLF10, KLHL1, LACTB2, LDHB, LMCD1, LPIN1, LSM4, MATN2, MEP1B, MKNK1, MLLT11, MMS22L, MPO, MRPL1, MSGN1, MYBL1, MYH7, MYL2, NAMPT, NCR1, NEDD1, NEK8, NELFA,
NEU2, NKX3-1, NMD3, NOP9, NOS1, NTN1, NUDT7, OAS1, OGDH, OR10J5, ORC3, PAK2, PCDHAC1, PCGF2, PDE7A, PDE9A, PDLIM2, PHLDA3, PHYH, PKP1, PLA2G7, PLEKHA1, PLPPR4, PLXDC2, PPP1R37,
PPP4C, PRKN, PSEN2, PSMD10, RAB25, RAD18, RAD23B, RALY, RAMP1, RARRES2, RASD2, RBL1, RCAN2, RDH10, RECK, RETSAT, RHOT1, RNF128, RREB1, RTTN, SAXO6, SCAF8, SCGN, SFMBT1, SHH,
SLC15A5, SLC16A1, SLC25A13, SLC25A36, SLC35A4, SLC40A1, SLC50A1, SLC7A2, SLCO6A1, SMARCA1, SNCG, SOAT1, SOCS2, SPTLC2, ST8SIA1, STAMBP, STK11IP, STK25, SUV39H2, SYNE1, TAF7L, TBC1D1, TENT5C, TEPSIN, TGFBR3,
TIMP4, TLR4, TMEM140, TMEM167A, TMEM41B, TMEM9, TMPRSS15, TMT1B, TNFRSF12A, TNNT1, TRIM15, TRPV2, TSPAN14, TTLL1, TUBB4A, UBE2T, UBE2W, UBE4A, UBXN2B, UCK2, UGP2, UNC50, UPK2, VCL, VEGFA,
VIP, WNT16, WWP2, ZFAND3, ZNF282, ZNF444

Study: GDS1398
Link: http://www.ncbi.nlm.nih.gov/geo/query/acc.cgi?acc=GDS1398
